ZNF160
Homo sapiens, CM4AI KOLF21J CRISPRi Gene Perturbation Atlas, Harmonizome

Up-regulated genes (259):
NKX3-1, CAPS, PDK4, MMP3, B3GALT2, THSD8, OAS3, PTGER2, RASSF6, NYX, PALMD, MEI4, SH2D7, CYP3A43, SNX12, ORAI1, ABCB9, GALNT6, CYP17A1, WDR64, TXLNA, SLC38A3, CSRNP1, CLEC6A, STRA8,
OR2A7, TMC2, SERPINB5, GPR88, FAM221B, AMER3, CAPN14, MAP3K7CL, CCDC9B, ZSCAN5A, C14orf132, CARD9, PRICKLE4, TNRC6B, CSRP3, SSTR5, CHRAC1, NCK1, OR9H1, NCKAP1L, CRYGA, NTSR2, LCN12, RNASEH2B, KCNJ2,
NR2F6, PDE6C, BIRC3, SPRTN, POU2AF1, CXorf65, LRRTM2, TG, DMTN, DYNC2H1, JCHAIN, ULBP1, H4C15, ANGPTL6, MAEL, C9orf85, ELP5, MUC5AC, MINDY4B, CLEC18B, TCAP, GLP2R, KRT3, KCNE4, DLL4,
PLEKHF1, ADRB2, COX19, KL, NANOS2, FGFBP2, REM1, TM4SF1, ZNF32, NDST4, FNDC1, MUC17, TDP2, LAMB2, CHAD, INCA1, STMN1, OR3A2, VCP, RFPL3, NWD1, EFNA5, PPEF2, FAM3D, MAGEA2,
ITGA2B, SYNGR4, CENATAC, PGA5, PSMA6, C1QL2, LRRC74A, LRRC9, TNFRSF9, TRHR, UNC45B, MDFIC2, NHLRC1, SOX18, LRIT1, FNDC8, YIPF6, GJA3, NRDC, COL9A2, FXYD2, ZG16B, GPR179, PAPPA2, C22orf42,
TGM7, IDO1, PPY, GABRB2, C7orf57, TEX53, GPT, CIROZ, ADK, CCDC93, PKD2L1, SLC6A3, FGF16, TLR6, ZC2HC1B, ASCL5, AHSG, WIPI1, REELD1, F2R, NXPE1, MIP, OR56B4, OLIG2, DCAF4L1,
SMPD3, SAA4, ZBED6, LY6S, PRELP, GPR61, SSTR1, TAMALIN, PSMD2, PHLPP1, H4C12, KIAA1210, ZMYND10, SMLR1, RASGRP3, GAL, PGBDF, CCNI2, COX7B2, STX11, THEMIS, KCNA7, ANKRD55, RNASE1, KIFBP,
IGLL1, TBX1, DCTN2, TECTB, MGP, IGFBP7, MYH7B, ZNF503, MS4A13, SGPP2, TGFBI, SERPINB11, MAGEE2, GLIS1, CNTFR, MTRES1, GOLGA6D, IFIT1B, NUDT16, IGFL2, MRE11, MUCL1, GCSAM, HBG1, ACCSL,
ADAMTSL5, BSX, PNOC, PPBP, SLC2A5, FAM81B, OC90, TMEM215, NPAP1, AKAP9, GOLGA8R, DEFB134, TIMELESS, NPR3, AVPR1A, IRF7, RHOXF2, STING1, HTRA4, ANKRD33, OR52H1, HMX1, KIAA1755, ALDH3B1, CYB561D2,
GOLGA7, GRAMD1B, HPX, RPL3L, SPRR2D, DES, GRHL1, ZNF322, HECTD2, ALK, C19orf81, LRG1, AKR7A3, IPO13, IBSP, ENSA, CHRND, MAOA, NACA2, PLA2G2A, PLAAT2, CARTPT, VN1R2, GCNT3, TNFSF15,
TBKBP1, LRCOL1, SLC17A3, BCAT1, LOC124901449, MYO18B, WASHC5, CA5A, SMC2
